# CPC007 VCAP 6H-BRD-K58214070-10.0

Organism: Homo sapiens
Source: Enrichr library LINCS L1000 Chem Pert
Set type: genes differentially expressed after treatment with a drug or compound
Resource: https://clue.io/

Up-regulated or higher (109):
- AASS (aminoadipate-semialdehyde synthase)
- ADH5 (alcohol dehydrogenase 5 (class III), chi polypeptide)
- ALDH3A2 (aldehyde dehydrogenase 3 family member A2)
- ANK1 (ankyrin 1)
- ARFRP1 (ARF related protein 1)
- ARHGEF16 (Rho guanine nucleotide exchange factor 16)
- ATXN2L (ataxin 2 like)
- B9D2 (B9 domain containing 2)
- BATF (basic leucine zipper ATF-like transcription factor)
- BSPRY (B-box and SPRY domain containing)
- C11orf71 (chromosome 11 open reading frame 71)
- C5 (complement C5)
- CBFA2T2 (CBFA2/RUNX1 partner transcriptional co-repressor 2)
- CCDC59 (coiled-coil domain containing 59)
- CCL25 (C-C motif chemokine ligand 25)
- CD44 (CD44 molecule (IN blood group))
- CEP104 (centrosomal protein 104)
- CHMP6 (charged multivesicular body protein 6)
- CLEC16A (C-type lectin domain containing 16A)
- CLIP1 (CAP-Gly domain containing linker protein 1)
- CLN3 (CLN3 lysosomal/endosomal transmembrane protein, battenin)
- COL1A1 (collagen type I alpha 1 chain)
- CRKL (CRK like proto-oncogene, adaptor protein)
- DERA (deoxyribose-phosphate aldolase)
- DICER1 (dicer 1, ribonuclease III)
- DMP1 (dentin matrix acidic phosphoprotein 1)
- DNAAF2 (dynein axonemal assembly factor 2)
- DNAJC6 (DnaJ heat shock protein family (Hsp40) member C6)
- DPT (dermatopontin)
- DYNC1LI1 (dynein cytoplasmic 1 light intermediate chain 1)
- EDA (ectodysplasin A)
- EDDM3B (epididymal protein 3B)
- ERG (ETS transcription factor ERG)
- ERLIN1 (ER lipid raft associated 1)
- FAM168B (family with sequence similarity 168 member B)
- FOXC2 (forkhead box C2)
- GFAP (glial fibrillary acidic protein)
- GPR107 (G protein-coupled receptor 107)
- GRK6 (G protein-coupled receptor kinase 6)
- GRN (granulin precursor)
- GTSE1 (G2 and S-phase expressed 1)
- HBB (hemoglobin subunit beta)
- HFE (homeostatic iron regulator)
- HIGD1B (HIG1 hypoxia inducible domain family member 1B)
- HNF4G (hepatocyte nuclear factor 4 gamma)
- HOMER2 (homer scaffold protein 2)
- HSP90B1 (heat shock protein 90 beta family member 1)
- HSPH1 (heat shock protein family H (Hsp110) member 1)
- HTR3A (5-hydroxytryptamine receptor 3A)
- IFT81 (intraflagellar transport 81)
- INHBE (inhibin subunit beta E)
- ITGB5 (integrin subunit beta 5)
- LAP3 (leucine aminopeptidase 3)
- LDLRAP1 (low density lipoprotein receptor adaptor protein 1)
- LIG3 (DNA ligase 3)
- LILRB3 (leukocyte immunoglobulin like receptor B3)
- MELK (maternal embryonic leucine zipper kinase)
- NOTCH1 (notch receptor 1)
- NOX4 (NADPH oxidase 4)
- NREP (neuronal regeneration related protein)
- OR10H2 (olfactory receptor family 10 subfamily H member 2)
- PDE4A (phosphodiesterase 4A)
- PHGDH (phosphoglycerate dehydrogenase)
- PLCE1 (phospholipase C epsilon 1)
- PLXDC1 (plexin domain containing 1)
- POLR1HASP (POLR1H antisense, pseudogene)
- POU5F1P4 (POU class 5 homeobox 1 pseudogene 4)
- PPP1R17 (protein phosphatase 1 regulatory subunit 17)
- PRCP (prolylcarboxypeptidase)
- PRG4 (proteoglycan 4)
- PRKCI (protein kinase C iota)
- PSG7 (pregnancy specific beta-1-glycoprotein 7)
- PSMA2 (proteasome 20S subunit alpha 2)
- PSMA7 (proteasome 20S subunit alpha 7)
- PTK2B (protein tyrosine kinase 2 beta)
- PTPN22 (protein tyrosine phosphatase non-receptor type 22)
- PTPRC (protein tyrosine phosphatase receptor type C)
- REG1CP (regenerating family member 1 gamma, pseudogene)
- RENBP (renin binding protein)
- SASH3 (SAM and SH3 domain containing 3)
- SLC2A6 (solute carrier family 2 member 6)
- SLC66A2 (solute carrier family 66 member 2)
- SORBS3 (sorbin and SH3 domain containing 3)
- ST8SIA3 (ST8 alpha-N-acetyl-neuraminide alpha-2,8-sialyltransferase 3)
- SUB1 (SUB1 regulator of transcription)
- SYNGR3 (synaptogyrin 3)
- TAF4 (TATA-box binding protein associated factor 4)
- TFDP1 (transcription factor Dp-1)
- UTP14A (UTP14A small subunit processome component)
- XK (X-linked Kx blood group antigen, Kell and VPS13A binding protein)
- ZNF586 (zinc finger protein 586)
- ZNF783 (zinc finger protein 783)
- ZNF79 (zinc finger protein 79)
- ZNF839 (zinc finger protein 839)
- ZNF84 (zinc finger protein 84)
- ZNF93 (zinc finger protein 93)
- ZNHIT1 (zinc finger HIT-type containing 1)
- ZNHIT2 (zinc finger HIT-type containing 2)
- ZNHIT3 (zinc finger HIT-type containing 3)
- ZNHIT6 (zinc finger HIT-type containing 6)
- ZNRF4 (zinc and ring finger 4)
- ZP2 (zona pellucida glycoprotein 2)
- ZPBP (zona pellucida binding protein)
- ZRSR2 (zinc finger CCCH-type, RNA binding motif and serine/arginine rich 2)
- ZSCAN12 (zinc finger and SCAN domain containing 12)
- ZSCAN16 (zinc finger and SCAN domain containing 16)
- ZYX (zyxin)
- ZZEF1 (zinc finger ZZ-type and EF-hand domain containing 1)
- ZZZ3 (zinc finger ZZ-type containing 3)

Down-regulated or lower (91):
AASDHPPT, ABCA6, ABI2, ACTL8, ADAM28, ADGRB3, ADO, AKAP13, AKT1, ALDH6A1, ALDH9A1, ALDOA, ANAPC5, ARAP2, ARPC2, ASPN, ASS1, ATP5PD, ATP6V0C, ATXN7L1, AURKA, BAD, BAZ2A, BCAT1, BCLAF1,
BCS1L, BLK, BRD4, C2CD2, CADM3, CALM1, CALU, CAPG, CBX8, CD84, CDC42, CDKN2D, CENPM, CHD3, CHRNA4, CLEC1B, CLSPN, CMAS, COPB2, CRYZ, CSNK1G1, CTAG2, CTNNA1, CTSD, DAXX,
DCP1A, DDX3X, DUSP7, EFNA4, EIF3G, ELF4, ENDOU, EPRS1, EVA1B, FAM184A, FBN2, FBXO11, FOXD2, FOXO1, GATA3, GMDS, GPR161, HAND2, HOXD10, IFNA2, INF2, ING1, IPO9, KCNJ13, LBP,
MAPKAPK2, NIBAN1, NPEPL1, NUP188, NUP210, PIGB, PLCB3, PLS1, RAB11B, RECK, SEC61A2, SMNDC1, SNTB2, STC1, TMCO1, WASHC3
